Organism: Homo sapiens
Source: Harmonizome dataset Tahoe Therapeutics Tahoe 100M Perturbation Atlas
Set type: drug perturbation
Association: gene-drug perturbation associations by differential expression of gene following drug perturbation
Measurement: gene expression by RNA-seq

Increased expression (100):
BTBD9 DSCAM LMO7 SPTBN1 MBNL2 SNTB1 MACC1 SPATA13 EXT1 PHF3 TRIM2 CANX FNDC3A CYP3A5 STK24 FNIP1 UBE2H NKD1 PRKCA SMAD3 SERINC5 ANKRD10 ELOF1 NCKAP5 EPS8
SYNE2 FNDC3B STK39 ZMYND8 B4GALT5 RUNX1 IFNGR1 CPEB4 PARP4 UBAC2 CHST11 MYO1E TJP2 ATP11A UTY MAN1A1 LRBA ABHD2 RAD51B EGLN3 GSK3B SCD TBL1XR1 ARHGAP26 SREBF2
GRK3 ZBTB20 UBL3 SLC12A2 MEIS2 PCCA LPP USP54 PATJ VPS37B TUT7 MCTP2 ARHGEF38 SAMD4A HS2ST1 TMEM39A MLPH ATP10B MSI2 SIPA1L2 ATXN1 PARP14 FZR1 FHIP1A HUWE1
ETV6 NAALADL2 FAT1 FNIP2 PPARGC1A IGF1R ARHGAP5 DUSP16 FMN1 PRKG1 MGAT5 NRIP1 USP53 TMEM62 RALGAPA2 ASPH AHI1 CLTC ATP2C2 UBR5 KDM4C AFF4 DSPP ADD3 AOPEP

Decreased expression (100):
- B2M (beta-2-microglobulin)
- TPT1 (tumor protein, translationally-controlled 1)
- GAPDH (glyceraldehyde-3-phosphate dehydrogenase)
- PTMA (prothymosin alpha)
- RPS6 (ribosomal protein S6)
- FTL (ferritin light chain)
- LCN2 (lipocalin 2)
- RPL35A (ribosomal protein L35a)
- IFI6 (interferon alpha inducible protein 6)
- TMSB10 (thymosin beta 10)
- HLA-B (major histocompatibility complex, class I, B)
- RPL23 (ribosomal protein L23)
- EGR1 (early growth response 1)
- EIF1 (eukaryotic translation initiation factor 1)
- RPLP1 (ribosomal protein lateral stalk subunit P1)
- IFI27 (interferon alpha inducible protein 27)
- PABPC1 (poly(A) binding protein cytoplasmic 1)
- MT2A (metallothionein 2A)
- PKM (pyruvate kinase M1/2)
- LOC102724023 (glutamine amidotransferase class 1 domain containing 3B)
- C6orf132 (chromosome 6 open reading frame 132)
- ACTG1 (actin gamma 1)
- RPS8 (ribosomal protein S8)
- RPL37A (ribosomal protein L37a)
- HSP90AA1 (heat shock protein 90 alpha family class A member 1)
- NDRG1 (N-myc downstream regulated 1)
- RPS19 (ribosomal protein S19)
- RPL31 (ribosomal protein L31)
- RPL34 (ribosomal protein L34)
- RPS3 (ribosomal protein S3)
- AREG (amphiregulin)
- RPL19 (ribosomal protein L19)
- RPS27 (ribosomal protein S27)
- RPL9 (ribosomal protein L9)
- S100A10 (S100 calcium binding protein A10)
- RPL11 (ribosomal protein L11)
- RPLP2 (ribosomal protein lateral stalk subunit P2)
- RPL12 (ribosomal protein L12)
- DSTN (destrin, actin depolymerizing factor)
- PERP (p53 apoptosis effector related to PMP22)
- RPS29 (ribosomal protein S29)
- IFITM3 (interferon induced transmembrane protein 3)
- FTH1 (ferritin heavy chain 1)
- LYZ (lysozyme)
- RPS12 (ribosomal protein S12)
- S100P (S100 calcium binding protein P)
- S100A6 (S100 calcium binding protein A6)
- RPS13 (ribosomal protein S13)
- P4HB (prolyl 4-hydroxylase subunit beta)
- TPI1 (triosephosphate isomerase 1)
- CST3 (cystatin C)
- LDHA (lactate dehydrogenase A)
- POTEF (POTE ankyrin domain family member F)
- CSTB (cystatin B)
- RPLP0 (ribosomal protein lateral stalk subunit P0)
- RPL37 (ribosomal protein L37)
- VIM (vimentin)
- RPL38 (ribosomal protein L38)
- RPS23 (ribosomal protein S23)
- CLDN4 (claudin 4)
- ENO1 (enolase 1)
- S100A9 (S100 calcium binding protein A9)
- RPL28 (ribosomal protein L28)
- RPL36 (ribosomal protein L36)
- RPS24 (ribosomal protein S24)
- HSP90B1 (heat shock protein 90 beta family member 1)
- RPS17 (ribosomal protein S17)
- RPS16 (ribosomal protein S16)
- RPS14 (ribosomal protein S14)
- INTS6 (integrator complex subunit 6)
- HMGB1 (high mobility group box 1)
- ANXA2 (annexin A2)
- RPL26 (ribosomal protein L26)
- RBCK1 (RANBP2-type and C3HC4-type zinc finger containing 1)
- ATF4 (activating transcription factor 4)
- RPL30 (ribosomal protein L30)
- RPS25 (ribosomal protein S25)
- SLC38A1 (solute carrier family 38 member 1)
- ENO2 (enolase 2)
- HLA-C (major histocompatibility complex, class I, C)
- RPS20 (ribosomal protein S20)
- LOC112694756 (uncharaterized LOC112694756)
- LUC7L3 (LUC7 like 3 pre-mRNA splicing factor)
- KRT19 (keratin 19)
- ISG15 (ISG15 ubiquitin like modifier)
- RPL18 (ribosomal protein L18)
- FOSL1 (FOS like 1, AP-1 transcription factor subunit)
- LMNA (lamin A/C)
- RPL35 (ribosomal protein L35)
- S100A11 (S100 calcium binding protein A11)
- RACK1 (receptor for activated C kinase 1)
- TPM4 (tropomyosin 4)
- EIF2S2 (eukaryotic translation initiation factor 2 subunit beta)
- RPS21 (ribosomal protein S21)
- MX2 (MX dynamin like GTPase 2)
- IRF1 (interferon regulatory factor 1)
- HSPD1 (heat shock protein family D (Hsp60) member 1)
- RPL8 (ribosomal protein L8)
- RPL7 (ribosomal protein L7)
- UQCRB (ubiquinol-cytochrome c reductase binding protein)

Gene set: Cinacalcet_COLO 205
Cinacalcet perturbation in COLO 205 cell line (Tahoe Therapeutics)
